Cell-essential genes in SNG-M
Homo sapiens, BioGRID ORCS

Genes with a Scaled Bayesian Factor (BF) greater than 0 were identified as fitness genes (hits) for this cell line in this CRISPR screen. The modified BAGEL analysis computed gene-level BFs by the sgRNAs by averaging them instead of summing them. A 5% FDR threshold was used.

Cells: SNG-M (Endometrial Cancer Cell Line)
Setup: Timecourse, 14 Days
Phenotype: cell proliferation
Library: Human CRISPR Library v.1.1 (CRISPRn, knockout, Cas9)
Format: Pool, negative selection
Genes scored: 17995
Analysis: BAGEL
Hit criterion: Score.1 (Bayes Factor) > 0.0
Study: Behan FM (2019), PMID 30971826

Hits (1667):
PRAMEF6, ERCC3, NAA50, PSMG4, TANGO6, VCP, UBA52, METTL16, SF1, NARS1, GMPS, PSMB4, SF3B3, CDC16, ARL2, GTF2B, RPL36A, RPLP1, SS18L2, RPS20, EIF3B, DBR1, CHMP4B, HEATR1, H2BC3,
SUPT16H, RPS23, RPS21, RPS15, RPS12, RPL7, RPL5, RPL37A, RPL34, RPL32, RPL30, RPL3, RPL26, RPL23A, RPL21, RPL19, RPL18A, RPL17, RPL15, RGPD6, RAN, PUF60, PSMA6, PSMA2, PRPF38A,
PRPF19, PRELID1, PPWD1, POLR2C, POLR2B, POLR2A, POLD1, PLGLB2, PHF5A, PHB2, PHB1, NUTF2, NPIPA5, SNU13, LSM3, KIF11, HSPE1, HSPD1, HSPA9, HSPA8, HNRNPL, HMGCS1, H2BC15, H2BC7, FAM86B1,
EIF3F, EIF1AX, DTL, DHDDS, CDK1, CCT3, BCL2L2-PABPN1, ATP6V0C, YARS1, VPS25, UBL5, POLR1F, THOC2, SRSF3, SRP54, SNRPG, SNRPF, SNRPE, SNRPD3, SNRPD1, SF3B6, RPS8, RPS7, RPS4X, RPS3,
RPS28, QARS1, IPO13, SNRPA1, CCT4, MAGOH, CDC23, DARS1, TUBB, TSR2, MED4, ANAPC1, UBE2G2, NAMPT, PRMT1, SPC24, MARS1, EEF2, ATP6V0D1, CDC27, SF3A3, DDX56, PLK4, DYNC1I2, ERH,
WDR43, ATP6V1A, SBDS, RPS14, TOP2A, ORC6, SART3, RUVBL2, IMP3, SRSF2, RPS11, LYRM4, RPS15A, ESPL1, CDT1, SUPT5H, RPL10A, POLR3B, INTS2, RPL23, SMU1, TTC27, PAK1IP1, YRDC, ANAPC10,
RCC1, ABCB7, RRS1, CDC37, VMP1, KIF23, NOP58, CSE1L, LAS1L, GSPT1, EFTUD2, RPL12, RPL8, MED6, XAB2, MFAP1, SF3B5, RRM1, RPL27A, TIMM13, SARS1, COPB1, LSM2, RPL31, GGPS1,
RPA3, MAK16, SOD1, CCNK, RANGAP1, MED20, WDR33, RPS19, GTPBP4, POP5, MCM7, COPS5, TERF1, INTS11, CCT6A, RRN3, EPRS1, AURKB, PSMC3, USP39, RPL36, RPL6, ABCE1, BCAS2, PSMD11,
NIP7, NAA38, DKC1, SACM1L, FNTA, NIFK, DDX54, IGBP1, SNRNP200, RPS16, PSMD2, SLU7, SRSF7, BRD2, ACTR10, LUC7L3, ECD, RPL11, PCNA, TCP1, HNRNPK, NUBP1, POLR3A, RPA1, PSMA7,
PAFAH1B1, GINS1, MAT2A, PRELID3B, IARS1, MCM3AP, TRAPPC3, FARSB, PKMYT1, RBX1, LTO1, NEDD1, LSM7, CCT8, UBE2I, PRPF31, CPSF3, EIF6, RPL13, LSM5, EIF3M, RACK1, BIRC5, CARS1, COPS6,
UBIAD1, TSLIG1, CENPM, TAF6, TMA7, DAD1, POLR2G, TBC1D3F, PSMB3, TRMT112, RPP25L, COPB2, PMF1, CCNH, TUBGCP4, EIF2B2, DTYMK, NPLOC4, MED11, GNL2, SPOUT1, LONP1, NCBP2, DHX36, SNW1,
XPR1, RPS18, EEF1A1, CHEK1, SRP19, USP17L5, HYPK, POLA2, GPN2, CDC7, SEC61A1, UBTF, LCE1E, USP5, SPC25, ARIH1, U2AF1, NEDD8, PGAM4, RBMX, TSG101, ATP6V1B2, EIF4A3, PAM16, PSMC4,
DDX41, NPM1, PABPN1, ALG2, MCM2, GTF2A2, PPIL1, CTCF, NAT10, CLP1, CIAO3, RSL24D1, CDC20, AARS1, GTF2E1, WDR18, RINT1, KAT8, RPS5, SMC4, RACGAP1, ATP6V1E1, RAD51, INTS6, NAA15,
VARS1, CDC26, RNF20, POLR2F, INTS9, NSF, NOP56, RPAP1, NUP85, WRN, CENPK, CKAP5, GTF2E2, VPS28, FLOT1, ISG20L2, SRSF1, FIP1L1, CDK9, TRIAP1, PSMA3, RCL1, PCID2, SDHC, ZCCHC9,
EIF3A, CRNKL1, DNAJC11, PRPF38B, RPF2, MFN2, PPAN, TINF2, PRIM1, RAC1, PHAX, TTC1, DHPS, PRPF4, UPF2, RPS27A, ANKLE2, EIF3D, DDX47, POTEM, TAF1B, SNRPD2, ACSL4, RBM14, POLR2E,
RPL13A, RPL35A, DYNLRB1, KRTAP5-10, LSG1, CTR9, CDC45, CMPK1, UTP4, RAD51C, COPZ1, XRCC6, ATR, TAF1, SPDL1, PSMB5, NCBP1, GUK1, UFD1, HAUS4, DDX21, RPP38, SF3B4, CENPW, ACTR2,
SNRNP25, POLR2K, BYSL, PCYT1A, GPKOW, KARS1, PSMB2, PSMD3, GNL3, TOMM22, MDN1, WDR75, TUT1, CDK7, PRPF8, YBX1, COPS2, RPL22, NUS1, ELOB, CHMP2A, TRNAU1AP, BMS1, DHX15, SEC13,
TRNT1, DDX49, PRPF40A, DMAP1, PGGT1B, UXT, BRIX1, PSMD6, RIOK2, SAP30BP, RPL7L1, KIN, CLSPN, HAUS3, UTP20, HAUS1, UBE2M, RSL1D1, SUPT6H, RBBP8, DIMT1, MAD2L1BP, U2AF2, MED27, LARS1,
PES1, H2AC14, NRDE2, NUMA1, PLK1, SYMPK, THOC5, MAD2L1, AQR, TONSL, TOP3A, COPS8, RPLP2, MCM6, SRBD1, RBMXL1, CHAF1B, ICE1, SLC25A3, OGT, CTDP1, LSM4, NUP155, CHCHD4, ARFRP1,
TRAPPC8, FERMT2, PPP1R15B, TOPBP1, FBXO5, GMPPB, HSCB, ALG1, DDOST, DHX8, SDAD1, RNPC3, EXOSC3, SAE1, SKIC8, ADSL, ERVW-1, POLR2H, EIF5A, POLR3K, CENPC, NUCLEOLIN, CCND1, MOB4, RPSA,
RBM25, NAPA, SDE2, TAF1C, ALG11, NSL1, CWC22, CNOT3, TEX10, UBE2D3, TAF12, CPSF2, HNRNPU, RPL38, SNUPN, CFLAR, BRF2, PDCD2, EIF2B4, TOP1, POLR3F, DDB1, PSMD12, DUT, RAE1,
ZPR1, SIN3A, CFAP298, CIAO2B, PPIL2, GTF3C1, MCM5, RAD17, ALYREF, TICRR, PSMA1, POP1, PSMD4, MEPCE, DHX37, MED30, GEMIN4, EIF3E, CLTC, RBM17, DDX18, AHCY, RAMAC, GLRX5, CSNK1A1,
SYF2, EWSR1, RFC5, EXOSC9, SNRPB, EIF2B3, SPCS3, SYS1, CINP, UMPS, UTP25, ISCU, ATF4, PMF1-BGLAP, MTREX, SNRNP27, EIF2S3, TRPM7, HTATSF1, GRWD1, EXOSC7, TARS1, EIF3I, PNN, PRMT5,
ELAC2, PSMB1, NOPCHAP1, MCM10, INTS7, AAMP, SSRP1, RRP15, COPA, CDC123, USPL1, EXOSC6, XRN2, TFIP11, WDR70, PELO, ILF3, UTP15, MRPL34, HNRNPH1, RPL14, RPL18, PCBP2, NUDT21, POLR1E,
SNF8, RPS9, RABGGTB, FARSA, DDX20, TUBGCP3, RPS24, DNM2, WBP11, TUBGCP2, NUF2, CDC5L, TXNL4A, GARS1, SEM1, EFL1, MED28, SAMM50, FAM50A, RPL27, TRIP13, ADSS2, GRPEL1, OGDH, TP53RK,
NDUFA11, CHMP6, SNAPC3, PSMD14, DHX9, BUB3, DDX10, DONSON, EIF2S1, PSMC6, THOC3, AFG3L2, ATP5MG, UBE2S, PSMG3, WDR12, ZRSR2, SMG5, RFC4, CDC73, PSMG2, POLR2D, ANAPC2, SNAPC2, UBE2C,
CCNA2, SSU72, RIOK1, CENPN, AMD1, UBE2J1, KIDINS220, URB2, CEBPZ, MED31, NVL, PFDN2, KPNB1, YJU2, RBBP5, BUD23, RPL35, CSTF3, PWP2, POLR1B, INTS4, URI1, POLE, RBBP6, TRA2B,
ALG1L1P, POP4, DNMT1, STX18, ERCC2, SF3B2, NOP10, SDHD, RRP9, EXOSC2, PDSS1, HINFP, NAA20, WDR77, MVK, FDX2, MASTL, WDR36, RMP64, RUVBL1, POLR1H, POLR1C, CLNS1A, IPO11, KCMF1,
VCY, NGDN, GGTLC2, PSMB7, MZT1, SCFD1, EIF2B5, SF3A1, NOL9, TRAPPC1, ELP3, GINS4, PSMA4, PPIA, ATRIP, MRPL10, SPRTN, FNTB, 729574, MPHOSPH10, TUBG1, NOC2L, PRPF3, ALG14, GEMIN8,
HAUS7, ANAPC5, SNAPC1, CIAO1, SEC61G, NDUFB9, PSMA5, CAD, WARS1, GINS2, WDHD1, GTF3C2, ATP6AP2, NDUFB3, YKT6, COPE, MTX2, POLR2L, H2BC4, RPS13, RPL4, H2BC9, ATP6V1C1, NSA2, UTP11,
HAUS5, POLD3, NUBP2, CTNNBL1, BANF1, ORC1, SMG6, WDR82, SNRNP70, ATP6V1G1, TIMM10, EIF3J, SF3B1, NDUFS2, ELL, TTF1, CRIPTO, ARPC4, BRF1, PSMD13, VPS37A, RARS1, WDR1, DEFB103B, RRP1,
SF3A2, VIRMA, STEEP1, CCT7, GPN1, CRCP, GBF1, COX6A1, DYNC1H1, KRTAP9-4, SNRNP40, NUP160, EIF4A1, POMP, NMD3, PRC1, GFPT1, ZC3H8, RBM22, RPS2, NOL7, DEXI, YAE1, HGS, FCF1,
HUS1, ZNG1A, RPLP0, GEMIN7, KANSL2, UBAP1, ATP6V1D, UBA2, NOB1, SDHB, EAPP, CIAPIN1, MRPS21, IPPK, RABL2A, POLR3C, RRM2, TIMM44, YME1L1, TIMM9, TIMCC, RPP14, NUP133, HAUS6, ANAPC4,
EIF5, TOMM40, ATXN10, SLC35B1, GEMIN5, NHP2, ILF2, BCLAF1, TXN, DOHH, MED21, RHOQ, THOC7, EXOSC4, POLR3H, SRP68, FAM32A, MCM4, NOL8, WDR3, PSMB6, KRTAP4-11, NCAPH, XRCC5, DSCR4,
PPP1R7, FNBP4, ABT1, EIF3CL, MYBBP1A, DCTN2, IMP4, PPIL4, BUD31, SRRT, TIMELESS, RAD1, DCTN3, PFN1, RBM19, RPL28, IDH3A, USP37, POLD2, RFC2, PDCD7, CACTIN, DSN1, PRAMEF5, WDR25,
THG1L, NOP53, SMS, GEMIN6, PCBP1, HARS1, SKA1, RPA2, ANAPC15, SENP6, TUBGCP6, QRSL1, CDK11A, TAF10, ACTG1, DCTN6, CHERP, SRSF10, CCT2, DNAJA3, TTK, EXOC3, H3C13, CDC42, U2SURP,
ELP1, USP7, MCTS1, DUXA, SRSF11, PWP1, NCAPG, RIC1, IL9R, TRRAP, MCRS1, NOL10, TRAPPC11, SNRNP35, SPCS2, SMC1A, OSGEP, PAF1, PREB, H2AC16, NOP14, UPF1, NOM1, EEF1B2, TRIM37,
FLOT2, AFG2A, EXOSC8, GATB, CENPL, TUBA1C, RPL22L1, PYROXD1, ATP6V0B, GTF3A, INCENP, NDOR1, GABPA, ELP4, CDC6, FBL, GTF2H1, ATP1A1, PRR13, TPR, HJURP, UTP6, NUDC, TAF1A, CENPE,
TUBD1, KIF18A, SUCLA2, PSMC1, TAF7, UQCRFS1, HAUS2, PPA1, NRF1, CPSF1, TUBE1, MAGOHB, HCFC1, NOL12, SEH1L, XPO1, RPP30, GPX4, H2AC19, SETD1A, IFITM3, RNF8, RNMT, ARCN1, ELOC,
RPS6, RNF103-CHMP3, TCERG1, SMC2, TRMT5, KNL1, TUBA1B, AFG2B, LCE1A, POTEJ, HNRNPC, NOL6, GTF2A1, TSEN34, NDUFC2, NXF2, MRPS18A, SRPRB, TBCD, TRAPPC5, CCDC59, CEP192, AATF, ZNF574, DPAGT1,
PRPF39, SEL1L, YJU2B, KRTAP5-1, PCF11, RFC3, SFPQ, AHCTF1, BRAP, RPF1, SMC5, EIF1, GOLGA6A, FKBP1A, NDUFB7, MMS19, MED17, DDX27, POP7, PELP1, TMEM183A, KRTAP4-2, NDUFA13, GPS1, DDX24,
PSMD1, OTOP1, INTS8, CTAG1B, WNK1, INTS3, ATP6AP1, NLE1, PNO1, GNL3L, RABGGTA, TMA16, CCAR1, RPL37, LTV1, RPP21, LCE1F, SCGB1C1, KRTAP5-11, SKA2, MRPL36, NAPG, H2AC15, CFAP20, USP8,
DCLRE1B, PLRG1, PSMG1, NFYC, TRAPPC2, RBM10, BOP1, ETF1, INTS1, NDUFB8, COX7C, DHFR2, CUL3, MRPL37, POLR2I, LETM1, CRCT1, NACA, UBA1, GRAP, SNRPC, USP10, NOP16, POLR3E, POM121C,
PDRG1, RBMX2, BRD4, SNAPC5, DDX59, EXOSC5, TUBGCP5, MDM4, KRTAP5-6, CCT5, TNPO3, GTF2H2C, MTBP, ACTR6, ASPM, SSX4, RBM18, CHMP3, TPRKB, MRPS33, H2BC11, SRCAP, SLC7A5, BNIP1, TEDC2,
YWHAZ, SGO1, FSAF1, TTI1, COXFA4, MRPL21, MRPL50, DNTTIP2, DHX16, POLA1, RNF113A, ZNF830, RHEB, MRPL41, SCD, UBB, TTC4, RHOA, GTF2H2, PRKRA, DLST, MRPS34, KANSL3, DPY30, MCM3,
EIF3G, EIF3C, LSM11, RTF2, RFK, WDR5, TAF2, LDHA, SLC3A2, EIF2S2, SHQ1, TRAIP, FXN, H2AC17, KRTAP10-4, NCAPD3, RFT1, NAA10, VPS72, UTP14A, DENR, SYVN1, KRR1, AK4, COX7B,
UTP18, CENPI, CTU1, MED18, ATP6V1H, PISD, RBM39, TPI1, ORC4, PFDN5, PRPF6, CLASRP, TOMM20, AIFM1, LAGE3, GINS3, RPS19BP1, SSB, RPE, ATP5F1A, ITPK1, SLC25A38, VHL, MARS2, KRTAP5-8,
PKM, ZNF335, RPAP3, NAA25, HMGCR, PABPC1, H3-4, SRFBP1, ARGLU1, SMC6, PFDN1, TSEN2, FAF2, ARMC5, CRKL, PPP1R11, CENPA, BARD1, DNAJC8, IK, NDUFV1, SLC39A10, ACTR3, ARPP19, PPIE,
DPH3, BTBD7, BANP, GEMIN2, NELFB, ESS2, ENY2, THOC1, TBCA, NRBP1, KIAA1143, ELP5, TGS1, RNGTT, C9orf78, CYCS, ALG13, ZFR, PMPCB, DLD, NSMCE3, HDAC3, TMEM258, MAGEH1, ATP2A2,
NDUFB4, ATP5PF, DNAJC17, PRAMEF7, CMTR1, UQCRQ, LCE5A, ZNF492, EBNA1BP2, DNM1L, INTS5, PSMC2, NUP214, RPL24, RNPS1, TFAM, PFDN6, SUDS3, NOP9, NDUFB1, PAQR6, H3C14, KRTAP5-3, STIL, FAAP24,
MRPL17, NPEPPS, TSR1, TAF8, ELP2, PIK3R4, COX6B1, BORA, INTS12, CCNL1, ATP5F1D, MED9, NELFCD, TRIM49D1, UBE2L3, NDUFC2-KCTD14, TMX2, RTCB, RPS6KB1, PPP2R1A, NDC80, HMGA1, NELFA, CMC1, INO80,
MRPL4, SMARCA5, PDCD5, NCAPH2, URB1, EIF5AL1, DNAJA1, POLR1G, SRP9, BDP1, KRTAP12-4, PARD3, NDUFAF1, TIPIN, RPP40, XRN1, NOLC1, AK6, PTMA, MMS22L, PTPN11, ZNF285, NOTCH2NLA, WEE1, HAUS8,
CHAF1A, ARF4, MTOR, ATP6V1F, PRPF18, H2AC6, H2AJ, PINX1, BAK1, DERL2, BCCIP, RASA4, MDM2, UQCRC2, ZNF141, SLC25A5, GOSR2, KRAS, ZNF207, COX6C, XAGE3, EEF1G, KRTAP21-1, NUP205, MYC,
WDR73, ISCA2, CEP44, EIF2B1, MRPL45, PGD, H2AB1, PIK3CA, DAP, PRAC1, GGTLC1, RPS10, MIS18BP1, NDUFS7, GTF2IRD2B, MRPS35, DR1, WBP1, RTTN, CKS2, TOE1, GTF2F2, ST3GAL1, KRT81, ZNG1C,
SUGP1, LIN52, NDUFB2, DIS3, LSM6, MRPS10, LIMS3, MRPS5, DHX30, ARHGEF5, SASS6, NDUFA6, TEDC1, TRMT6, PNPT1, ZNF622, MRPS22, DAP3, SLC7A6OS, POT1, NDUFC1, DGCR8, OPA1, MTRF1L, CEND1,
NCAPG2, VCF2, RTF1, RBM42, RLIM, YWHAE, ISCA1, RMP24, ATP5PB, SLC25A26, VPS36, PMPCA, IPMK, NELFE, POLE2, GABPB1, NPAT, GOT2, IMPDH2, PNISR, H2AC12, ABCF1, PTPA, EIF4G1, TNFRSF8,
CNOT1, ZNHIT1, ZNHIT6, ZBTB35, ZNF407, RBBP4, MRPL19, DDX46, SMG1, NDUFA9, PM20D1, GAK, COX20, MED10, UBE2V1, CEP120, FAM25A, INO80B, ESF1, COQ4, AKIRIN2, NUP88, PA2G4, DDX52, PAXBP1,
NKAP, KRT8, BAP1, CEP55, SGF29, UBA6, ANAPC11, FBXW11, DERL1, RPAP2, RELA, PDCD11, IFNL2, SINHCAF, LSM10, CDCA8, MRPL24, SON, UQCRH, ATP5PO, RBM8A, SVBP, CRLS1, GOLT1B, VTI1B,
ADH5, MAD2L2, DDX23, CEP350, CHCHD3, HS6ST1, PRKRIP1, PIGC, ATP5MC2, MRPS28, BCL2L12, CTU2, SMARCE1, TSEN54, MED7, FBLIM1, SAP18, MRPL43, RRP7A, TLK2, RPL7A, MIMS1, PARL, C2orf80, CDCA5,
DYDC1, ARMC7, GABARAP, NDUFA8, MBTPS2, MAP3K7, PLAC9, DPPA3, RPN2, RPS29, SNAPC4, ALDOC, ARL8B, SRRM1, BACC1, ZBTB17, NDUFA5, SUGT1, KRTAP4-8, MOCS3, SBNO1, SUPT4H1, CD3D, PTP4A1, UQCRB,
AP1S2, CHMP5, H2BC13, TSLIG3B, RAD21, MBTPS1, EGR2, IGLON5, NDUFS8, COX5B, SFSWAP, TTI2, GPHRA, ZZZ3, VCX2, ERCC6-PGBD3, SLBP, DHFR, ZNHIT3, YPEL5, CEP85, BTF3, MRPL46, HCCS, URM1,
TCOF1, NUP93, AURKA, AURKAIP1, HEPN1, TMEM161B, UPK3BL1, TMEM242, ACTL6A, REM1, ASNS, EIF4E, ARMCX6, METTL15, FRG2B, GTF3C3, NT5DC1, AKR1D1, ZNF85, LENG1, TADA3, FAM86C1P, NIT2, NDUFS1, FANCI,
ACER1, FCGR1BP, NUFIP1, ATP5MGL, PPP2R3C, ZNF730, EEF2KMT, DSTN, TBCE, ATP5PD, NCAPD2, ARL4A, H2BC12, MRPL55, ZNF236, CD300C, MIS12, BOD1L1, KRTAP4-7, DNAJC9, FAM91A1, KLF6, PTPN23, NUP50, HSP90AA1,
CHTF8, GAPDH, SCG5, ATP5F1C, COX11, ME2, TAFAZZIN, TMEM41B, PTMS, BUD13, ZNF431, DDX1, RAET1G, ZNF705G, EIF4H, MRPL28, BRAT1, TUBG2, TWF1, METTL17, HIKESHI, MRPL48, STRADB, AK2, CELSR2,
DDX55, NFS1, ANLN, XPOT, WDR48, SIGLEC11, CDK12, COX19, SEC61B, CIMIP1, CARS2, ORC5, IARS2, YTHDC1, SAFB, SYT15, FUBP1, MAX, CXCL2, ETFRF1, AMY1B, BOLA3, PYURF, KRABD4, FCGR1A,
DDX6, RRP36, CNOT7, ZNF212, PPP1R14B, H2AC7, SSX3, EIF4B, SRF, UBE2NL, SEC63, KANSL1, ZNF658, TMEM70, MRE11, CXXC1, CENPT, THRAP3, UQCR10, LIMS4, FANCM, SMARCB1, NDUFS3, VBP1, GCSH,
ULBP2, KAT5, ACTR8, KRTAP19-6, CASTOR3P, PPP1R2, GAR1, SIGLEC8, DNLZ, PGK1, ISY1, RAD51D, CCDC86, TADA2A, POM121, AKR1B15, SNIP1
